CPC010 PC3 24H-BRD-K37724988-10.0
Homo sapiens, Enrichr library LINCS L1000 Chem Pert

Set type: genes differentially expressed after treatment with a drug or compound
Resource: https://clue.io/

Up-regulated or higher (56):
- ABHD2 (abhydrolase domain containing 2, acylglycerol lipase)
- ADAMTS8 (ADAM metallopeptidase with thrombospondin type 1 motif 8)
- ADCY2 (adenylate cyclase 2)
- ADO (2-aminoethanethiol dioxygenase)
- AGL (amylo-alpha-1,6-glucosidase and 4-alpha-glucanotransferase)
- APEH (acylaminoacyl-peptide hydrolase)
- ASAH1 (N-acylsphingosine amidohydrolase 1)
- ASB4 (ankyrin repeat and SOCS box containing 4)
- ASPH (aspartate beta-hydroxylase)
- ATP6V1F (ATPase H+ transporting V1 subunit F)
- ATP8B2 (ATPase phospholipid transporting 8B2)
- ATRX (ATRX chromatin remodeler)
- BGN (biglycan)
- BNC2 (basonuclin zinc finger protein 2)
- BNIP3 (BCL2 interacting protein 3)
- BPESC1 (blepharophimosis, epicanthus inversus and ptosis candidate 1)
- BRAP (BRCA1 associated protein)
- CADM4 (cell adhesion molecule 4)
- CDH17 (cadherin 17)
- CDKL3 (cyclin dependent kinase like 3)
- CEP135 (centrosomal protein 135)
- COCH (cochlin)
- CSNK1A1 (casein kinase 1 alpha 1)
- CTRB2 (chymotrypsinogen B2)
- DIPK2B (divergent protein kinase domain 2B)
- DPYSL4 (dihydropyrimidinase like 4)
- EPB41L1 (erythrocyte membrane protein band 4.1 like 1)
- EPHA3 (EPH receptor A3)
- ESR1 (estrogen receptor 1)
- FAM168A (family with sequence similarity 168 member A)
- FAM50A (family with sequence similarity 50 member A)
- FBLN2 (fibulin 2)
- FKBP1A (FKBP prolyl isomerase 1A)
- FRMPD1 (FERM and PDZ domain containing 1)
- FZD1 (frizzled class receptor 1)
- FZD2 (frizzled class receptor 2)
- GAPDH (glyceraldehyde-3-phosphate dehydrogenase)
- GLRX (glutaredoxin)
- H3C11 (H3 clustered histone 11)
- KAT7 (lysine acetyltransferase 7)
- KHDRBS3 (KH RNA binding domain containing, signal transduction associated 3)
- KIF22 (kinesin family member 22)
- KNL1 (kinetochore scaffold 1)
- LIMCH1 (LIM and calponin homology domains 1)
- LOC100499177
- MBNL1 (muscleblind like splicing regulator 1)
- MDN1 (midasin AAA ATPase 1)
- NFX1 (nuclear transcription factor, X-box binding 1)
- NPM1 (nucleophosmin 1)
- NUDT21 (nudix hydrolase 21)
- OTOF (otoferlin)
- PRY (PTPN13 like Y-linked)
- RBMS1 (RNA binding motif single stranded interacting protein 1)
- SEC63 (SEC63 protein translocation regulator)
- UTP25 (UTP25 small subunit processome component)
- VIPAS39 (VPS33B interacting protein, apical-basolateral polarity regulator, spe-39 homolog)

Down-regulated or lower (89):
AAK1, ABCC8, ABI2, ABR, ACAT2, ACSL5, ACTG1, ADAM22, ADM, ANXA11, ANXA2P1, AOC3, APEX1, APMAP, APOOL, ARMH3, ASCL1, ATP6V0A1, ATP6V0C, ATP7A, AUP1, AVEN, B9D2, BABAM2, CAPG,
CCDC25, CCL5, CD79B, CDH6, CDK18, CHD8, CIAO3, CLDN18, CNOT3, CNOT8, CROCC, CYBB, DDX17, DDX19A, DDX3X, DNAH3, DNTTIP2, EIF4B, ELK1, EMG1, ENDOU, FGFR2, FLNA, FLT1, FMO2,
FUBP1, GATA2, GGNBP2, GJB3, GPRASP3, IFI44L, IL27RA, IL6ST, IMPDH1, ITCH, KDM6A, KPLCE, KRIT1, LSR, MAPKAPK2, MAPKAPK5, MELK, NALF2, NMT1, OTUB1, OXCT1, PDE4DIP, PIN1, PMAIP1, PPIA,
PPOX, PRKACA, PSME2, PWP1, RXYLT1, SGCB, SMYD3, STX1A, TMEM230, TPD52L2, UBE2L6, UBQLN2, XPNPEP1, ZNF83
